Organism: Mus musculus
Source: Enrichr library RNAseq Automatic GEO Signatures Mouse
Set type: genes differentially expressed between conditions of a GEO RNA-seq study

Up-regulated or higher (250):
Camk2b, Hjurp, Irs2, Ptpro, Gnao1, Nrxn2, Rhbdd1, Farsb, Slc6a6, Rab1a, Gapdh, Ptprz1, Igsf21, Dennd2a, Scd1, Inpp4b, Lama5, Gpd1, P4ha1, Nav1, Epn2, Sting1, Tet3, Aars1, Rap2c,
Mthfd2, Slc3a2, Rab3gap2, Cdca7, Bltp3a, Rpn1, Map1b, Phf10, Fkbp14, Asns, Hspg2, Gas1, Cpne8, Ptprj, Pclaf, Nf2, Gm7694, Atxn2l, Slc6a1, Fgf1, Tro, Sh3gl2, Nup210, Nwd1, Slc6a9,
Tpi1, Astn1, Magi1, Dpf3, Col9a3, Cebpg, Hip1, Golph3, Atp1b2, Cacng8, Adgrb2, Pdk1, Top2a, Nptx1, Got1, Clic4, Sorcs1, Tsc22d3, Shmt2, Ephx1, Myh9, Kif21b, Bard1, Ptcd3, Trib3,
Ero1a, Ank3, Tmx2, Pdxk, Sorcs2, Eif4ebp1, Chl1, Vim, Ddr2, Lynx1, Immt, Chac1, Nup205, Mcm5, Syde1, Creb3l2, Aldh1l1, Trp53, Fbn2, Dusp6, Ldha, Neurl1b, Itga6, Acsl5, Etv5,
Arrdc4, Prune2, Igf2r, Tmem209, Ccnd2, Spred2, Plcl1, Gstt1, Spry4, Slc7a11, A2m, Adam19, Jag1, Uhrf1, Camk1, Nfe2l1, Gulp1, Kntc1, Ccnd1, Atp1a2, Slc7a5, Tspyl5, Yars1, Prkcb, Adam12,
Loxl2, Tars1, Susd4, Pals2, Sesn2, Nop56, Igfbp3, Vldlr, Iars1, Csmd2, Golt1b, Rims3, Slc1a2, Rybp, Nars1, Cdt1, Gria3, Ier2, Gse1, Mob1a, Copg1, P2rx3, Itpr2, Osbpl6, Mars1,
Speg, Plekhg5, Calu, Tns1, Camkk2, Tln2, Timp4, Mat2a, Mcm2, Pou3f1, Csdc2, Rassf3, Mob3b, Serpine2, Bcat1, Plxna1, Slc38a3, Hk1, Rab11fip5, Inpp5b, Wnt7a, Setd5, Itga9, Polr1a, Dusp4,
Slc1a4, Aox1, Apobec1, Sema6d, Stc2, Xpot, Nek2, Slc25a11, Cbs, Fosb, Myo1c, Phf19, Dtymk, Gars1, Nr4a1, Cth, Mrc2, Lratd1, Cyb5r1, Trim9, Tspan9, Klf10, Pole, Dact1, Ptprf, Lars1,
Etv4, Lmcd1, Igfbp2, Adamts14, Arhgap19, Klf3, Egr1, Hspa9, Atf4, Vegfa, Gria2, Plxna2, Tulp3, Ppp3r1, Mcm3, Foxm1, Arhgap18, Srm, Aldh18a1, Slc7a1, Arhgef2, Cntn3, Nnat, Itpr1, Adora1,
Tnc, Cnbp, Kcnc1, Srgap3, Egfr, Eprs1, Cdkn1a, Gfpt1, Pck2, Tspan5, Eif5a, Chst2, Cars1, Mcm6, E2f1, Rgs7, Ogg1, Repin1, Mest, Kcnip3, Cdon, Znrf2, Mdfic, Fbln2

Down-regulated or lower (250):
2310022B05Rik, 5031439G07Rik, Abat, Abca1, AC149090.1, Adamts7, Adcyap1r1, Adgrg1, Aff4, Agt, Amotl2, Amph, Anks1b, Apcdd1, Aqp4, Arl2bp, Arnt2, Atp5f1a, Bach1, Bach2, Bcl2l11, Bcl7a, Bmf, C4b, Carhsp1,
Ccni, Cd93, Celsr1, Chp1, Clasp2, Clip3, Col5a2, Cpe, Crebrf, Cst3, Ctdsp2, Ctsd, Cttnbp2nl, Cxcr4, D430019H16Rik, Dclk2, Ddr1, Dll1, Dnaaf9, Dpysl2, Draxin, Dync1i2, Ednrb, Eef2, Eeig1,
Efs, Enc1, Epb41, Epha4, Erbin, Ets1, Evi5l, Eya1, Fam171a1, Fam174b, Fam91a1, Fbxo32, Fchsd2, Fgfr2, Fgfr3, Fras1, Fzd3, Fzd9, Gab1, Galnt16, Gdpd1, Gfap, Gjc3, Glud1, Gpam,
Gpc1, Gpm6b, Gprc5b, H1f0, H2ac25, Hbp1, Hdac5, Hes5, Hey1, Cpd, Hspa8, Igsf11, Il1rap, Ip6k1, Irgq, Itgb8, Itm2b, Jund, Kcnd2, Kcnn2, Kdm5b, Klf13, Klhl13, Klhl24, Lama4,
Lhfpl3, Lix1l, Lrrc8c, Lrrn1, Lrrtm2, Lypd1, Map1lc3b, Mapt, Marcks, Marcksl1, Marf1, Mfsd1, Mtmr10, Mxd4, Mxi1, Mycl, Myo10, Myo16, Myt1, Nbr1, Ncald, Ndn, Nebl, Nedd4, Nhsl1,
Nipal3, Nkain4, Nlgn3, Noct, Nova1, Cnp, Nrep, Nrp2, Ntrk2, Nudt4, Nynrin, Olig1, Osbpl5, Paqr8, Patz1, Pcbp4, Pcdh10, Pcdhb10, Pcdhb16, Pcdhb17, Pcdhb19, Pcdhb22, Pcdhb4, Pcdhb7, Pcdhb9,
Pcdhga7, Pcmtd2, Pde1b, Pdgfra, Peli2, Phldb1, Pik3ip1, Pik3r1, Pink1, Plat, Plce1, Plp1, Plxnb1, Ppm1e, Ppp1r3c, Ppp2r2b, Ppp2r3a, Prkcq, Prnp, Pros1, Prss23, Ptch1, Pxdn, Qars1, Ralgps1,
Ranbp9, Rassf2, Rcan2, Rin2, Rnd3, Rnf122, Rnf144a, Rnf145, Rtn4, S1pr1, Sall3, Sbk1, Scarb2, Scd2, Selenop, Septin8, Sesn3, Sh3bp4, Sh3d19, Shc4, Slc12a6, Slc24a3, Slc38a1, Slc38a6, Slc5a3,
Slc6a11, Slc9d1, Smoc1, Smox, Sncaip, Snn, Snx25, Sorbs1, Sox21, Sox4, Sox6, Spag9, Sparc, Spata13, Spock2, St6gal1, Stat3, Syt11, Tbc1d4, Tcp11l2, Tfpi, Timp3, Tle1, Tmcc3, Tmem229a,
Tmem47, Tmod2, Tnrc18, Tppp, Tril, Ttyh1, Ttyh2, Tubb2b, Tyro3, Ulk1, Ulk2, Usp22, Usp3, Vcan, Vwa5a, Washc5, Wnt5a, Wnt7b, Xlr3b, Ypel3, Zfp276, Zfp358, Zfp608, Zhx1, Zkscan1

Set: Vimentin Knock Neural Stem GSE136553 1
Study: GSE136553
